Organism: Homo sapiens
Source: Enrichr library RummaGEO DrugPerturbations 2025
Set type: genes differentially expressed after treatment with a drug or compound
Resource: https://rummageo.com/

Up-regulated or higher (827):
SGK1 COG1 ARHGAP17 NT5C3A AARS1 TPPP ZNF92 BAMBI NGDN ZNF567 CCDC88C CRKL ARHGAP10 PHLDA1 PSMD2 ELF2 NEK2 ZNF433 NFKBIZ GLRX5 NFRKB PRAG1 ZNF695 KHSRP IST1
ZNF317 SNAI2 TP53BP1 ZNF133 RABGGTB ZNF202 RP9 EEF1AKMT2 RRAD ZNF687 ITPRIP UBE2I CHST2 ZSCAN9 SLBP KDM2A FIBIN KRT18 ZNF14 CDC34 LOC102724023 RLIG1 DDX47 AKAP17A PDCL3
CSNK1D SNRNP27 PABIR1 ZNF420 TNFAIP3 EP400 SNW1 CHMP7 MRPL47 COPRS LAMTOR5 TRAPPC13 ARL4C CBX4 RNF40 IARS1 TPX2 TSSC4 PRPF39 FOXO3 SF3B2 DNAJC2 NOL7 DPF2 OTUD3
POLR1D ZFX TRIM36 ATF3 RGPD6 SLC9A1 RSRC2 RPP38 ZNF503 RPF2 AUNIP ZNF180 SARS1 MAP7D1 GPCPD1 ZNF829 ZNF615 MED19 DUSP8 MYL9 TXNDC9 TPT1 PRIM2 PAXIP1 SGF29
MED8 JMY NCK1 RAB9A ITM2C SRPRA DEPDC1B ZSCAN21 PLK3 FAM53B NUFIP2 GABBR2 CRCP HINFP TSC1 DEDD IL20 CCDC43 ZNF787 ZNF205 HMOX1 TAF5 MMS22L FBXO11 CRTC2
METTL22 CWC27 FASN DDIAS KLF7 FAM193A MAP3K3 HELZ2 SOX9 ZNF35 CSE1L ESCO1 PSMA6 SCAF4 CEBPG MED12 ELF3 ARF6 HSPA1B PLPP3 SSH2 GTPBP1 BANP RBMX2 SERTAD3
DHX8 FOXA1 DDX23 PLEKHF2 POTEF RNF169 EWSR1 ING1 ATXN2L THAP3 UBC FOXM1 RORC DNTTIP2 THOC6 ZNF543 WBP11 DYRK1A TBL1X MAP1LC3B2 ZNF3 ZNF548 MED4 COMMD3-BMI1 ARID1A
RARA SLC6A4 RSRC1 TRPV6 TFIP11 CWF19L2 FOS ZNF107 PHF2 AKAP7 AFF3 ZFP37 CCT8 COLEC11 IRS2 FAM133B PIP4P2 FOXP1 REV1 ZNF714 PPM1D CCDC9 MTA2 RARB CTC1
VBP1 BRD1 RFC5 KMT5A EIF2B2 ID4 ZNF267 ID1 NR1D1 KDM4A ASB6 IRF2BP1 CEP250 ZNF263 TAF1A INTS6 ZNF236 EGFL7 KDF1 SPTSSA PELO ZNF613 UBE2B ZNF84 SLC12A7
CHTOP EEIG1 PROSER2 DUSP10 EHMT1 U2AF1 GIT1 EID3 TCOF1 HMGXB3 FRMD4B PHLDA3 BAG6 SNRPB2 ZIC2 MSL2 EIF1 BRIP1 ZBTB35 FIGNL1 BNIP1 TCEAL9 CCNB2 ZNF416 KCNN4
NSMCE2 SMC6 SRFBP1 GMEB1 SIAH2 DLGAP5 ZNF821 MRPS5 CHEK1 SOCS6 TJP2 PHAX PSMC1 FRAT2 TIFA EPC2 PRELID3A NUBP2 PUS3 PSMD6 COPS3 HUS1 COG7 KRT10 BCR
UBE2R2 CAPZB NFIL3 RHEB HMMR ACIN1 TOP2A CKAP2 YAF2 UBALD1 SIAH1 POC1A JAK2 KMT2E CASKIN2 SESN2 MED27 THAP9 ZNF672 ULK1 NUP160 ZC3H3 ZNF598 USP19 DNAJB1
INTS15 CKAP2L MFN2 NSRP1 ID3 FDX1 SYF2 IRF2BP2 KDM5C CPSF7 ETV3 TCERG1 C1orf52 SKIC3 AP3D1 CNBP PFDN4 ABHD4 IRS1 EOMES MED26 RBM28 GTF2IRD1 PCGF6 ATG3
USP4 NIP7 PCBP1 RNASE12 ITPKC ZSCAN12 MRPL42 PRPF38B RIOK3 TIMELESS UBOX5 CCNB1IP1 ZCCHC10 BUD31 NPR2 CRAMP1 BCL2L11 AXIN1 CDKN1B ZC3HC1 SETBP1 ZNF410 PPIL4 GPATCH3 PANK4
COQ10B FAM76B TBPL1 TCF7L1 STRIP1 CAPN5 CCNT2 ZBTB21 CDK2 ZNF211 ZNF746 PITHD1 LAMTOR3 PSMD7 INPP5E PRRC2A ZNF675 SUMO2 ZNF460 DNMT1 HMGN1 RBM48 ZNF134 DUSP2 EMC8
UBB ZNF79 TRIB3 NRBF2 ZNF394 UBE2Q1 SF1 ISY1-RAB43 ZNF653 PER1 NOM1 RNF138 NQO1 NCAPH KDM5A C3orf38 ASCC2 EIF1B ANAPC10 BCL11B PPP1R3B ZBTB6 CAVIN2 CLK3 ZNF142
PITPNM2 FUT1 SAFB PHF23 PDE4D WDHD1 FBXW7 METTL14 ERCC6L DGKD FBRS ZNF674 HSPE1-MOB4 CKS1B MRTFA ZNF703 ZNF254 GADD45A MAST2 RNF111 RBM15 TAF4 IFT74 CDKN2AIP EAPP
ERCC3 MSX2 MARK2 SPSB1 WBP4 PPP1R8 R3HDM2 BANF1 LENG1 ZNF571 ZNF316 ZNF16 CCDC85C MGA COA7 KMT2D ANGPTL5 ALKBH8 MRPL48 ZNF639 FAM90A12 RBM22 ZNF442 NEDD4L RCOR3
PABPC4 CCDC81 OSGIN2 PCNT WSB1 FBXO8 NDUFS4 TIAM2 C1orf174 CDCA2 PSMB1 CCDC71L CIP2A UBXN1 COMMD10 DDX20 EIF3M ZHX2 THUMPD3 RRP12 ASDURF TUFT1 DNAJA2 ARID1B PAK1IP1
SFSWAP POLGARF FFAR2 KATNBL1 RNF8 CEP135 HCCS BTN2A1 MYLIP HNRNPF RERE FOXJ3 PLEKHM2 SARNP ABRAXAS2 PDCD10 ZFP82 BAZ2A BRD3 SNRK ARL4A BRIX1 ATG16L1 ZBTB10 WDR1
DUSP12 SACK1D FAM50B CEP128 POGZ RIPK2 VGLL4 RTTN MED15 RUSC2 THOC1 CTSZ RANBP10 HDIP1 HSPB1 PBDC1 PAXBP1 MAP2K3 GTF3A ZFPM1 ARID4B SRCAP BCL7B NFKBIL1 CCDC150
MED30 ZNF385B SLC3A2 ZNF324 EIF4A3 PPP2R5E RPS6KB1 CENPL HMGXB4 ZNF274 ZWILCH HAUS3 ZSCAN26 COA8 BCAS2 SDHB RAPGEF6 PRPF8 RNF214 EPHA6 RACGAP1 GLIPR1 COLEC12 ZNF282 GMEB2
MDM4 FAM110B ISCU MKRN2 PLK4 PIAS4 DSCAM LTV1 WIPI2 PMAIP1 ERI1 FIRRM CREBRF KANSL3 CLASP1 RFC3 ANP32B NUSAP1 RBM7 ZNF431 TEX30 MELK CHMP4C ABCF1 CIART
NT5C2 IER5L VPS72 NFYC TTC6 JDP2 RIOK1 WDR20 LIN54 SNRPB MEF2D CDC27 VPS18 SAFB2 TMEM217B HLX CCNL1 RAP1A KLF6 RGPD1 MLLT3 PAF1 RBM5 PPP1R15B EOLA2
YARS1 CBFA2T2 POM121C PLEKHA5 SETD1A GORASP1 CBFB TADA2B MAP2K7 ZNF85 TAF9 SLC25A25 EIF2S2 ZNF777 GATAD2A HDAC1 RREB1 KDM6A DMAP1 CCDC142 TMPO RAD54L2 ABTB2 ZNF721 TAF3
YOD1 YEATS4 ZNF136 DDIT3 CEBPB FAM177A1 RFX1 XPO6 SSU72 GBP1 ZSCAN25 KAT5 RDH14 JUN ACTL6A DVL3 HNRNPR FTH1 CHCHD3 PPP1R15A ECT2 CLTA AP5S1 CHAF1A THAP1
PTPRM FOXK2 MAD2L1BP RIPK4 AMBRA1 SMIM15 ASXL1 HASPIN PUM1 CARS1 PTGER4 BRF2 CCNB1 ZNF620 CDYL2 DLG5 NOAZFP HAUS6 MAP3K4 ZNF384 YTHDF2 GRPEL2 ZNF786 TLN2 HMG20A
CACYBP ZNF430 DAPK3 RASD1 CFDP1 UTP14A KDELR2 SMARCB1 RSL1D1 TSC22D1 OGA QRICH1 SHMT1 BRD4 LSM14B GDF15 ZYX KCTD10 PEX13 MCL1 XPO1 ZBTB2 SAP30BP LIN9 SLC43A3
TOM1 PHF5A PPRC1 LRATD1 VPS11 HEY1 CWC22 FUT3 EXOSC10 PACSIN2 KIF24 MEX3D BCAR1 NSFL1C RINT1 MCM4 BUB1 IWS1 CNKSR3 GPKOW SP8 WDR76 RTF1 TBX3 VDAC2
MAPKBP1 PDZRN3 NUDC NFKB1 RNASE3 SBF1 SF3A1 CCNK TANC1 SHROOM3 IRF1 ZFP36L2 CDK7 PRKCH SGO1 RNPS1 MIDEAS RHPN2 ZC3H11A FZD7 ZNF100 YY1AP1 DDX1 CAMSAP3 TIGD2
VTA1 PHF21A MRGBP ZC3H12A YJU2 GTPBP8 ZNF407 AIMP2 RGPD8 STX1A ILKAP EPC1 CEBPZ PIP4P1 CDC42EP4 STIL PDE12 PRDM10 MED13 CCDC174 CCNG2 TRAF3IP2 CIC CDK5RAP1 ZNF513
CEP152 SETD5 NUP50 MED17 ARID5B ZNF441 RAMAC RPP30 TESK1 SEC16A PPFIBP2 WASHC2A MCM3AP BTG1 TBC1D10B ANKRD11 SNIP1 MYL6 FBXO42 ZNF93 SAAL1 CPEB3 USP54 DOT1L TTLL10
HERC2 CIRSR PTS TBC1D30 FAM111B STX19 TLE1 PDE7A ANLN ACTG1 ZNF273 RBM23 USP1 H1-0 ID2 ZNF823 C17orf67 NOL8 NR3C2 C19orf47 SMNDC1 FLCN ZNF628 DNTTIP1 ZNF669
PDCL MRPS22

Down-regulated or lower (800):
APOF, ANG, PIK3CB, SPATA31H1, TANGO2, AP5M1, UFL1, SRPRB, OSMR, SLC25A35, TCTA, STEAP1, SMARCC2, NICN1, ADGRA3, PPM1K, CFAP53, NREP, IGIP, COX18, MAGED1, THNSL1, C14orf132, COA1, HDGF,
SEC61A2, ANKS6, SSR3, ING4, PGRMC1, DHX58, DCAF8, GPR137B, GDF11, EI24, DNAJC16, PGRMC2, CCDC191, HEXD, MTARC2, SLC44A4, CD177, ATP4B, H3-7, CERS4, TUBA4B, SPTLC3, ENPP4, CCDC17, RCC2,
PEG3, C5orf15, CCL27, PUDP, N4BP2L1, GSAP, SAR1A, SFXN3, MFSD11, TMEM154, LARP4B, DOK7, SCD, SLC46A1, SLC4A4, ITGA3, CALCOCO1, ZNF589, TM9SF1, UNC13A, NAE1, AIG1, C1RL, SWSAP1, UBFD1,
EMB, RBM14-RBM4, SUMF2, SLC16A2, NINL, SNX27, SLC9A2, ALG5, MESD, SEC24C, BTN3A1, TMCO6, CBX7, STRADB, EID1, UBAP1L, ACSL3, GPM6A, BLCAP, INCA1, TMEM231, ABHD14B, RABL2B, SPRYD4, PIK3AP1,
SLC35H1, TSPAN14, ERLEC1, ZNF320, TMED4, PKDCC, TMEM63B, PRDX4, BBS4, TMEM229B, UBE2G2, MAN2B2, EIF4EBP2, ZNF493, PMM1, TAF15, PCDHA3, RNPC3, ELMOD2, CNPY4, SLC7A6, MKS1, SSPN, OR10AC1, SLC17A5,
DGCR8, CYP2R1, PTPN18, PTK7, PGAP3, ZBED8, TMEM101, SSR1, TCFL5, TMEM43, PORCN, RIMKLA, ACTR3B, POMGNT1, RABL2A, PIP4K2B, GNL3L, SELENOI, EVL, CISH, B4GAT1, MIPEP, PDK2, ST3GAL1, ZDHHC24,
IFNGR2, B9D1, RDH11, ZNF551, CNOT9, GALNT3, RAB1A, KDELR2, KCTD18, PTGFRN, P2RX4, SLCO5A1, TSPAN10, H4C15, ZC3H10, MLLT11, SMARCA2, GUF1, SLC9A8, H2AC11, VANGL2, RNF145, ORAI3, MASP2, ZNF793,
POU2AF2, FUCA1, CCDC134, MNMIP1, PON2, RRBP1, PCF11, STAT2, GYS1, PNPLA4, ZMAT1, ATAT1, RFXAP, ABCD3, PDCD4, HEBP2, IBA57, ENTPD1, IL25, PLXNA2, GARIN1A, TBC1D14, SPAG8, PPIP5K2, ACP6,
GTF2I, RASGRF1, SLC25A27, PLPP6, CIRBP, PPWD1, INAFM2, ZFYVE27, DROSHA, MYD88, PTGR3, TEX261, CD99L2, NEMP1, PITPNA, PLD3, ERVMER34-1, ZNF302, SPMIP1, RCAN3, KDELR3, ITGA10, TRPV1, PCYOX1, CD46,
PAQR6, DOCK1, SMPDL3B, CHST12, CCDC110, CTSF, MBTPS2, VASH1, TMEM218, FLVCR1, PMM2, SLC10A5, DPAGT1, HGSNAT, SCML1, MPP3, TXNDC15, MTMR11, KLHL31, FAM229A, GPR75, ANKEF1, SLC30A4, PPP1R10, POLG2,
YJEFN3, TXLNA, ADAM22, SLC35A2, PCED1A, THNSL2, SBK1, SLC23A1, TLCD3A, DGLUCY, SLC41A1, HOMEZ, LNP1, RBM45, ADCY8, ACP3, PIGH, LMTK1, CRELD1, MINDY1, ACADSB, BTBD16, DNAJC22, IDNK, SETMAR,
PRDM2, GVQW3, RFX5, TRIM5, GGH, FOXD4L5, PIANP, P4HB, SLC35B4, DLG1, PPP3R2, RAB19, NAPEPLD, MANSC1, PRPH2, DORIP1, MFAP3L, B4GALT5, SLC30A5, TMBIM4, ELOVL6, NUDT13, VAMP1, LRRN1, COG8,
NPTXR, SYT4, EPHX2, TP53INP2, DUSP22, SLC30A7, CFAP263, KLHL23, IGF2BP3, HENMT1, FKBP14, MANEA, C1QTNF6, LPCAT1, OR2A7, FKTN, NHLRC3, TGFA, C1D, ZSCAN23, KCTD17, RANGRF, TRIM66, SPDYE10, ABCE1,
ZNF117, SPNS2, MBOAT7, SPDYE21, LRP11, ALG8, ZNF75D, PEX11B, TRUB2, WFS1, AGK, TSPYL4, TMEM63A, EFCC1, ENPP5, ZNF691, ZNF783, SLPI, CYP4V2, MAEA, PRSS16, ASIC1, PARP1, XYLT2, RNF128,
ABHD2, MPHOSPH8, SECISBP2, CPT1A, SLC39A7, SPDYE16, NDUFAF6, JPT2, ARF3, ALG10B, GNG7, PCDHA6, TIMM17A, LBX2, CFAP276, LGR4, RYR3, SP8, THTPA, HM13, CDH26, SLC24A1, RNASE4, MFN1, STEAP2,
NSF, SULT1A1, BET1L, ZNF471, SLC39A11, SLC33A1, PYGO2, KLKB1, FAM111A, VANGL1, ARHGAP30, ALG11, PFKFB2, JKAMP, FBXO4, ZNF587B, RBFA, ANKDD1A, LTB4R, ST6GAL1, PPT2, PTCD3, NAAA, RAB6C, ENGASE,
PRAF2, METTL27, C6orf120, EDEM3, HTRA1, MCCC2, PEX6, H3-3B, DCAF17, MOB3C, IARS2, ZNF10, SLC2A11, POLR2J3, DDX5, ANKRD29, CTSO, SFXN4, MLH3, TMEM41B, GP1BA, PCDHB10, SLC35B3, ATG9A, LCLAT1,
BTN3A3, PREPL, GPR143, REEP5, LPCAT2, ARG2, RHOBTB3, RBBP9, STN1, PDIA3, LTO1, VSIG10, CYP51A1, NFATC2IP, PIGV, SPATA25, LDLRAP1, ATF6B, TSEN2, WDR27, SLC11A2, HIC1, GCG, MFAP1, MAGT1,
MRI1, FAM114A1, FZD9, PYDC1, SLC35F5, PLEKHH1, SGK3, HSPA12A, ZNF814, DHCR24, PIGM, IGSF9B, POLR1A, RAB27A, UROS, GKN1, PIK3R3, TRIM46, TNFSF13, NMRK1, TMED3, TUSC3, TCEANC2, PRDM12, ZNF260,
MAPKAP1, TMX2, PLD2, SHFL, GPC4, ABCA5, CD47, NDST2, SYNCRIP, CDK5, PMPCA, DDOST, SLC35A5, SCAMP5, PTDSS1, FAABTP, ZMYND15, LINGO4, NCBP1, FAM234B, NLRP9, FCGBP, SLC13A3, RFT1, H2BC21,
KIAA1143, TM9SF2, GPR180, ABCB6, CCDC39, CUL7, AKR1B10, AMER1, ADAM7, C1orf216, ARL6IP5, LTB4R2, FLOT2, SLC25A16, C11orf71, TMTC4, GPR135, DCAF16, ARSD, PDE3B, TCTN3, PBX1, RNF32, PPP1R3E, JAGN1,
BEND4, GYG2, ALAD, ADPRHL1, SPCS3, METTL3, FASTKD1, PDK3, APOLD1, CAMKK2, COPS7A, DNAJB11, GFM2, GABRB3, MED12, MORN1, CBX5, FAM149B1, GHDC, RPN2, MLEC, ABHD6, SLC26A2, ACTL6B, CDC42SE1,
DNM1, TTLL6, POLN, ADCY5, SLC25A44, SELENOP, ZNF32, RTN4IP1, SARAF, ANKMY1, PHYKPL, CCDC136, TRIM27, MTMR4, NDST1, IMPACT, SLC45A2, SORT1, GM2A, AACS, RNASEH1, AMACR, DNASE1, DPY19L3, IL18BP,
CSMD1, CD82, MYADML2, BCHE, ARHGEF17, PHF14, TMX4, PDIA6, RAB15, MFGE8, NCR3LG1, MECR, TSPAN11, USP49, LMLN, AOC3, ZC3HAV1L, MEGF8, GTF2IRD2B, FOXRED2, BBS10, CPT2, TUB, C2orf68, NQO2,
AVIL, PDIA4, NTSR1, TXNRD3, ERLIN2, SLC18B1, MAT2A, NABP1, PTPN1, GOLM1, GRIPAP1, SUGP2, RPS6KL1, MPZL1, AP3S2, SH2B1, ZNF595, SDC3, DCAF6, SEPTIN6, SERPINB6, PPM1M, ANGPT1, FAM3C, DNASE2,
MXRA8, ZNF81, C8orf44-SGK3, KLHL27, PRSS51, PLBD2, FBXW8, TMOD2, MMP16, FSTL1, C17orf100, FKBP11, SLC25A23, SARM1, TM2D1, NETO1, NIPAL3, GATA1, RNF207, BTNL9, ADM2, SLF2, ADGRE5, FAM227A, FBXO15,
OOSP3, PIGG, TBL2, KCTD11, CACFD1, TRIM41, ACSS1, GBA1, GLT8D1, ABAT, HEMK1, TIMMDC1, FTCDNL1, OXNAD1, SPTLC2, PDIA5, RAB29, ZNF552, ZNF175, PRICKLE4, NRSN2, ARB2A, SLC1A5, QNG1, ARID3C,
VMA21, RWDD2A, CCDC9B, APH1B, FBXO9, ZNF382, HMGCR, ZNF397, LCAT, PAIP2B, ARR3, KRTAP5-11, TNFRSF19, EEF1AKMT3, ATPSCKMT, SLC2A12, RUSF1, SHC4, FBXL16, GPC2, SUPT16H, H1-3, PEX11G, GRIN3B, NAA40,
MAVS, UNC5CL, SAMHD1, OR5B2, SIRT5, ELOVL7, BIVM, LEPROT, NPTN, ACD, CFAP126, ENOSF1, ZP3, GALNT15, DERL3, RNF170, NPLOC4, MPV17L, UNC13D, NPEPL1, LCN12, ABCC4, SLC25A42, CYB5D2, IL17D,
KRABD2, PCDHGC3, FAM246C, SLC25A20, SNX33, H6PD, CNGA4, GGCX, POGLUT2, TRMT13, GET1, H3C7, DHX36, KCNIP2, SAMD15, IL13, SLC25A14, UVSSA, SCGB1D1, PRKD2, PSKH1, SEC11C, RETSAT, CDNF, MLYCD,
CENPV, POGLUT1, TAPBP, UGT8, CERK, ERGIC1, CLEC18C, PDCD6, SYCP2, SRD5A3, SH3YL1, SLC35A4, POLR2A, HLA-DMB, LBR, C10orf95, STC2, BSDC1, COL4A5, ANTXR1, TSPAN13, ALDH18A1, GSTK1, ATP6V0A1, MARCKSL1,
CYB561A3, GLMP, DAG1, TRPM8, KCNC3, TMED9, HBS1L, SLC35C1, AGGF1, SLC30A6, CYB5R5, NIPSNAP3B, MPPE1, ZNF652, TUBGCP5, SUMF1, TMEM120A, UXS1, AKR1C2, SLC25A45, BTN3A2, ASAH1, MORN4, RBM4B, RXYLT1

Gene set: GSE196343 1 V 0 METFORMIN HUMAN
Study: GSE196343
